Organism: Homo sapiens
Source: Enrichr library LINCS L1000 Chem Pert Consensus Sigs
Set type: genes differentially expressed after treatment with a drug or compound
Resource: https://maayanlab.cloud/sigcom-lincs/#/Download

Up-regulated or higher (247):
ABCG1, ABLIM1, ACKR3, ACO2, ADAM28, ADGRG6, ADRA2A, AMIGO2, APOLD1, AQP3, AREG, ARHGAP5, ARNT2, ATF3, AUTS2, AZGP1, B4GALT4, BAALC, BHLHE41, BIN1, CACNA1D, CALR, CAP2, CASP2, CCL2,
CCN1, CCN2, CD9, CEACAM5, CEACAM6, CHI3L2, CHN1, CKM, CLEC5A, CLU, CNOT4, COG5, COL15A1, COL3A1, COL4A2, COMT, CST7, CXCL13, CXCL14, CXCL2, CXCL5, CXCL8, CYB5R2, CYP26B1, CYTL1,
DAXX, DES, DIO2, DLC1, DLD, DLG5, DNAJA3, DOCK9, DSC3, DTX4, E2F2, ECM1, EDN1, EFNB2, EGR3, EHF, EPB41L1, ERG, ETS2, FABP4, FBN2, FGFR2, FJX1, FKBP4, FLRT2,
FUBP1, FXYD3, GALNT7, GAS1, GAS2L1, GBP1, GBP2, GJA1, GOLGA4, GPX2, GSTM3, HBB, HMGCS2, HOMER1, HOPX, HPGD, ICA1, ID3, IER3, IFRD2, IGFBP2, IGFBP4, IGSF3, IKBKE, IL20RA,
IL7R, INHBB, JUP, KDM6A, KLF5, KRT13, KRT17, KRT20, KRT23, KRT5, LEF1, LIMCH1, LOXL2, LPAR1, LRIG1, LRP2, LRP4, LRP5, LRRC1, MAB21L2, MANSC1, MAP3K5, MAP7, MATN2, MB,
MEIS1, MGP, MMP12, MMP19, MMP9, MMRN1, MTUS1, MYBPC1, MYC, MYL1, MYL2, MYOT, NEBL, NEDD9, NFAT5, NLGN4X, NNMT, NOTCH3, NR1H3, NRP1, P2RY14, PDE4B, PDE8B, PDHX, PDLIM5,
PDZRN3, PEG3, PERP, PFKFB3, PIGK, PLAT, PLPP2, PLPP3, PMP22, PODXL, PROM1, PRR15L, PTCH1, PTPN13, PTPRM, PUDP, PXDN, RAB25, RBMS1, RCAN1, RDX, RFC5, RFTN1, RGCC, RGS1,
RGS5, RHOBTB3, RIN2, RND3, RPS6KA2, S100P, SAMD4A, SCD5, SCGB2A2, SDC2, SELE, SEMA6A, SERPINB5, SGK1, SH3YL1, SIK1, SLC14A1, SLC26A2, SLC27A2, SLC38A1, SLC7A11, SMC1A, SORBS2, SOX9, SPARCL1,
SPINT1, SPRR3, SPRY1, SPRY2, SSPN, ST13, ST3GAL5, STAP2, STAR, SYNM, TACSTD2, TBX2, TBX3, TCF4, TFF3, TFPI, TFRC, TH, TIMM17B, TIMM9, TIMP3, TMEM47, TNFAIP6, TNNC1, TNNI1,
TNNI2, TNS3, TP63, TPM4, TRIM16, TRIM29, TRPS1, TSC22D1, TSPAN13, TTC39A, TTN, UBA1, USP46, VCAM1, VWF, WNT5A, WSB1, WT1, ZNF12, ZNF267, ZNF83, ZW10

Down-regulated or lower (245):
AAMDC ACAT1 ACOT7 ACOT9 ADA2 ADCY7 ADH1B ADRB2 AHNAK AKAP12 AKR7A3 ALB ALDH2 AMPH ANG ANXA1 ANXA4 AP1S2 AP3S1 APOC1 AQP9 ARAP1 ARL4A ARMCX1 ASGR1
ASGR2 ASS1 ATP2A3 ATP5MC2 ATP6V0D1 BEX1 BIN2 C4BPA CAMK2N1 CAMKK2 CAP1 CAPG CAPRIN2 CASP10 CCDC85B CCNG1 CCR2 CD300A CD40 CD44 CD70 CDA CDKN1A CDO1 CELF2
CES1 CFB CHCHD7 CHFR CHP1 CHST12 CLNS1A CPB2 CRYM CTH CUX2 CYBA CYFIP2 CYP3A4 CYTH1 DCXR DDIT3 DDX3Y DEFB1 DHRS9 DNTT DPP4 DPYD EIF1AY EMP3
ENO2 FAM111A FAM117A FBXW7 FCN1 FGA FGB FGL2 FGR FIS1 FKBP11 FKBP1B FXYD2 FYB1 G0S2 GALNT6 GAS6 GC GCHFR GNAQ GNAS GNPTAB GOLGA8H GPSM3 GPX1
GSDME GSE1 HLA-DQA1 HMGCS1 HMOX1 HNRNPH1 HOXA10 HSD17B12 IFI27 IFI30 IFI44L IFI6 IFITM1 IFITM2 IFITM3 IGFBP6 IKZF1 IL13RA2 ISG15 ITGAM ITIH2 JCHAIN JPT1 JUND KAT2B
KCNAB2 KCTD14 KDM1A KDM5D KLF10 KLF13 KPNA2 LAMA3 LAMC2 LCN2 LCP2 LGALS1 LGR5 LRRFIP1 LSP1 LTA4H MAGEA3 MAGEA4 MAN1C1 MARCKS MBP MCOLN1 MDK MFAP5 MICAL2
MMP1 MOAP1 MPP1 MS4A6A MT1E MT1G MT1H MT1HL1 MT1X MT2A MYBL1 MYT1L MZB1 NPC2 NPRL2 NR3C1 ODAM OLFM4 PAK1 PCNA PCOLCE2 PDE4A PIK3CD PIP4K2A PITPNC1
PLAC8 PLEKHO2 PLIN2 PLK2 POU2AF1 PSTPIP2 PTGIS PYCARD RALYL RBM3 RBP4 RCBTB2 REG3A RGS10 RGS2 RGS4 RIN3 RIPOR2 RPS27L RPS4Y1 RTL8C RTN1 RTN3 RUNX3 S100A10
SC5D SCAND1 SCN3A SELPLG SERPINA7 SERPINE2 SESN1 SGMS1 SH3BGRL3 SLAMF7 SLC16A1 SLC17A9 SLC37A4 SMAD7 SMURF2 SMYD2 SNAP25 SPP1 SQLE SRSF6 SST STAT4 STK10 STMN2 TAF10
TCFL5 TES TEX10 THBS2 TJP2 TLK2 TNFRSF17 TNFSF9 TP53I3 TRIM8 TRMT5 TSPAN14 TSPYL5 TUBA1A UCHL1 UGP2 USP48 USP7 VGF VKORC1

Gene list: AC-264613
